Gene list: LJP007 MCF7 24H-KIN001-244-10
Species: Homo sapiens
Database: Enrichr library LINCS L1000 Chem Pert
Set type: genes differentially expressed after treatment with a drug or compound
Resource: https://clue.io/

Up-regulated or higher (141):
- ABAT (4-aminobutyrate aminotransferase)
- ABCC3 (ATP binding cassette subfamily C member 3)
- ADGRG6 (adhesion G protein-coupled receptor G6)
- AMIGO2 (adhesion molecule with Ig like domain 2)
- AMOTL2 (angiomotin like 2)
- ANXA3 (annexin A3)
- APOD (apolipoprotein D)
- APPBP2 (amyloid beta precursor protein binding protein 2)
- AREG (amphiregulin)
- ATP2B1 (ATPase plasma membrane Ca2+ transporting 1)
- AZGP1 (alpha-2-glycoprotein 1, zinc-binding)
- BASP1 (brain abundant membrane attached signal protein 1)
- BCL6 (BCL6 transcription repressor)
- BTG1 (BTG anti-proliferation factor 1)
- BTG2 (BTG anti-proliferation factor 2)
- CA11 (carbonic anhydrase 11 (inactive))
- CCNG2 (cyclin G2)
- CD55 (CD55 molecule (Cromer blood group))
- CDC42EP3 (CDC42 effector protein 3)
- CEACAM6 (CEA cell adhesion molecule 6)
- CITED2 (Cbp/p300 interacting transactivator with ED-rich tail 2)
- CRIM1 (cysteine rich transmembrane BMP regulator 1)
- CTSK (cathepsin K)
- CTSL (cathepsin L)
- CXCL11 (C-X-C motif chemokine ligand 11)
- CXCL9 (C-X-C motif chemokine ligand 9)
- DCLK1 (doublecortin like kinase 1)
- DDAH1 (dimethylarginine dimethylaminohydrolase 1)
- DDB2 (damage specific DNA binding protein 2)
- DDIT4 (DNA damage inducible transcript 4)
- DPP4 (dipeptidyl peptidase 4)
- DST (dystonin)
- EGR1 (early growth response 1)
- EGR3 (early growth response 3)
- ERBB3 (erb-b2 receptor tyrosine kinase 3)
- ERBB4 (erb-b2 receptor tyrosine kinase 4)
- FBP1 (fructose-bisphosphatase 1)
- FHL2 (four and a half LIM domains 2)
- FOXO4 (forkhead box O4)
- GALC (galactosylceramidase)
- GALNT7 (polypeptide N-acetylgalactosaminyltransferase 7)
- GATA3 (GATA binding protein 3)
- GDF15 (growth differentiation factor 15)
- GPNMB (glycoprotein nmb)
- GPR137B (G protein-coupled receptor 137B)
- GRN (granulin precursor)
- GSN (gelsolin)
- GSTM3 (glutathione S-transferase mu 3)
- H2AC25 (H2A clustered histone 25)
- H2AC6 (H2A clustered histone 6)
- HBP1 (HMG-box transcription factor 1)
- HLA-DQA1 (major histocompatibility complex, class II, DQ alpha 1)
- HNMT (histamine N-methyltransferase)
- IER5 (immediate early response 5)
- IFITM1 (interferon induced transmembrane protein 1)
- IFITM2 (interferon induced transmembrane protein 2)
- IGBP1 (immunoglobulin binding protein 1)
- IGKC (immunoglobulin kappa constant)
- IGL (immunoglobulin lambda locus)
- INHBB (inhibin subunit beta B)
- INPP4B (inositol polyphosphate-4-phosphatase type II B)
- IRS1 (insulin receptor substrate 1)
- ITGB5 (integrin subunit beta 5)
- KLHDC2 (kelch domain containing 2)
- LAMP2 (lysosome associated membrane protein 2)
- LGALS8 (galectin 8)
- LTA4H (leukotriene A4 hydrolase)
- LXN (latexin)
- MARCHF8 (membrane associated ring-CH-type finger 8)
- MKRN1 (makorin ring finger protein 1)
- MMP7 (matrix metallopeptidase 7)
- MXI1 (MAX interactor 1, dimerization protein)
- MYC (MYC proto-oncogene, bHLH transcription factor)
- MYO6 (myosin VI)
- N4BP2L1 (NEDD4 binding protein 2 like 1)
- NBEA (neurobeachin)
- NBR1 (NBR1 autophagy cargo receptor)
- NFATC3 (nuclear factor of activated T cells 3)
- NKG7 (natural killer cell granule protein 7)
- NRIP1 (nuclear receptor interacting protein 1)
- OSBPL10 (oxysterol binding protein like 10)
- PAPSS2 (3'-phosphoadenosine 5'-phosphosulfate synthase 2)
- PAWR (pro-apoptotic WT1 regulator)
- PCP4 (Purkinje cell protein 4)
- PDCD4 (programmed cell death 4)
- PDZK1IP1 (PDZK1 interacting protein 1)
- PERP (p53 apoptosis effector related to PMP22)
- PIK3IP1 (phosphoinositide-3-kinase interacting protein 1)
- PIP (prolactin induced protein)
- PLEKHA5 (pleckstrin homology domain containing A5)
- PLK2 (polo like kinase 2)
- PNMA2 (PNMA family member 2)
- POLR1D (RNA polymerase I and III subunit D)
- PPL (periplakin)
- PTGIS (prostaglandin I2 synthase)
- PYCARD (PYD and CARD domain containing)
- QPCT (glutaminyl-peptide cyclotransferase)
- RAP1GAP (RAP1 GTPase activating protein)
- RBKS (ribokinase)
- RBM47 (RNA binding motif protein 47)
- RGS5 (regulator of G protein signaling 5)
- RND3 (Rho family GTPase 3)
- RPL31 (ribosomal protein L31)
- SAMD4A (sterile alpha motif domain containing 4A)
- SCCPDH (saccharopine dehydrogenase (putative))
- SCGB1D2 (secretoglobin family 1D member 2)
- SCGB2A2 (secretoglobin family 2A member 2)
- SCUBE2 (signal peptide, CUB domain and EGF like domain containing 2)
- SELENOP (selenoprotein P)
- SEMA3C (semaphorin 3C)
- SERPINB1 (serpin family B member 1)
- SESN1 (sestrin 1)
- SLC38A1 (solute carrier family 38 member 1)
- SLC39A6 (solute carrier family 39 member 6)
- SMAD3 (SMAD family member 3)
- SMPDL3A (sphingomyelin phosphodiesterase acid like 3A)
- SNHG32 (small nucleolar RNA host gene 32)
- SPATA20 (spermatogenesis associated 20)
- SRPX (sushi repeat containing protein X-linked)
- STC2 (stanniocalcin 2)
- STOM (stomatin)
- SVIL (supervillin)
- SYT17 (synaptotagmin 17)
- TACSTD2 (tumor associated calcium signal transducer 2)
- TBC1D8 (TBC1 domain family member 8)
- TBC1D9 (TBC1 domain family member 9)
- TFAP2B (transcription factor AP-2 beta)
- TFF1 (trefoil factor 1)
- TFPI2 (tissue factor pathway inhibitor 2)
- TGM2 (transglutaminase 2)
- TM7SF2 (transmembrane 7 superfamily member 2)
- TNS3 (tensin 3)
- TPP1 (tripeptidyl peptidase 1)
- TSPAN4 (tetraspanin 4)
- TSPAN6 (tetraspanin 6)
- TXNIP (thioredoxin interacting protein)
- VCAN (versican)
- VTCN1 (V-set domain containing T cell activation inhibitor 1)
- YPEL5 (yippee like 5)
- ZBTB18 (zinc finger and BTB domain containing 18)
- ZFPM2 (zinc finger protein, FOG family member 2)

Down-regulated or lower (50):
- PITX1 (paired like homeodomain 1)
- NMB (neuromedin B)
- COPS7A (COP9 signalosome subunit 7A)
- ANGPT1 (angiopoietin 1)
- CDK1 (cyclin dependent kinase 1)
- BIRC5 (baculoviral IAP repeat containing 5)
- GAL (galanin and GMAP prepropeptide)
- HSPA8 (heat shock protein family A (Hsp70) member 8)
- MAL (mal, T cell differentiation protein (MAL blood group))
- S100A8 (S100 calcium binding protein A8)
- S100A9 (S100 calcium binding protein A9)
- ODC1 (ornithine decarboxylase 1)
- SCRG1 (stimulator of chondrogenesis 1)
- SNRPA1 (small nuclear ribonucleoprotein polypeptide A')
- PHGDH (phosphoglycerate dehydrogenase)
- DLK1 (delta like non-canonical Notch ligand 1)
- GPM6B (glycoprotein M6B)
- TMX2 (thioredoxin related transmembrane protein 2)
- KIF14 (kinesin family member 14)
- ELAVL1 (ELAV like RNA binding protein 1)
- GTF2A2 (general transcription factor IIA subunit 2)
- MAGEA3 (MAGE family member A3)
- MAGEA6 (MAGE family member A6)
- LMO4 (LIM domain only 4)
- CDC20 (cell division cycle 20)
- FAH (fumarylacetoacetate hydrolase)
- SKP2 (S-phase kinase associated protein 2)
- TAGLN2 (transgelin 2)
- VGLL4 (vestigial like family member 4)
- ENO1 (enolase 1)
- FABP5 (fatty acid binding protein 5)
- METRN (meteorin, glial cell differentiation regulator)
- SLPI (secretory leukocyte peptidase inhibitor)
- UBE2S (ubiquitin conjugating enzyme E2 S)
- RRBP1 (ribosome binding protein 1)
- BTG3 (BTG anti-proliferation factor 3)
- COL2A1 (collagen type II alpha 1 chain)
- HEY1 (hes related family bHLH transcription factor with YRPW motif 1)
- C3 (complement C3)
- AKR1B10 (aldo-keto reductase family 1 member B10)
- PDLIM1 (PDZ and LIM domain 1)
- BAG2 (BAG cochaperone 2)
- GRWD1 (glutamate rich WD repeat containing 1)
- CHORDC1 (cysteine and histidine rich domain containing 1)
- CALM1 (calmodulin 1)
- MAGEA12 (MAGE family member A12)
- LPAR6 (lysophosphatidic acid receptor 6)
- SPINK1 (serine peptidase inhibitor Kazal type 1)
- MTMR2 (myotubularin related protein 2)
- AUTS2 (activator of transcription and developmental regulator AUTS2)
